# Michlers-Ketone

Organism: Homo sapiens
Source: Enrichr library LINCS L1000 Chem Pert Consensus Sigs
Set type: genes differentially expressed after treatment with a drug or compound
Resource: https://maayanlab.cloud/sigcom-lincs/#/Download

Up-regulated or higher (243):
AATF, ACAA2, ACOT13, ACTB, ADARB1, ADH5, AKAP8L, ALDH5A1, ANKRD1, ANXA1, ANXA3, ANXA4, AQP1, ARNT2, ATP5PD, B4GALT6, BCL7A, BEX1, BIK, BRD7, C3AR1, C7, CAP2, CAPN2, CASP10,
CCN1, CCNB2, CCP110, CD14, CD34, CD44, CDC20, CDC42, CDR2L, CFI, CHEK1, CLDN3, CLEC5A, CLIC5, CNN3, CNTN1, COL11A1, COL18A1, COL2A1, COMP, CPA3, CPB1, CRABP2, CYP1B1, DDR2,
DEF8, DEFA5, DEFA6, DEPTOR, DKK1, DLX5, DMBT1, DYNC1I1, DYNC1LI2, ECI2, ENC1, ERH, EXT1, F13A1, FAM171A1, FASTKD5, FCGBP, FKBP1A, FKBP4, FLRT2, FPR1, FRZB, FUT8, FXYD5, GALC,
GATA2, GATM, GJA1, GOT2, GPNMB, GPRC5B, GRB7, GRIA2, GSTO1, GULP1, HACD1, HMGCS1, HOXB7, HOXC6, HOXD1, HSP90AA1, HSPA4L, ID1, IFT57, IGLL1, IKBKE, INPP4B, IPO13, IQCK, ISYNA1,
ITGBL1, JAG1, JUP, KCTD12, KLK6, KLRB1, KRT81, LAMC2, LEPROT, LPAR6, LTBP2, LTF, MAF, MAP1LC3B, MAPK13, MED1, MEIS2, MERTK, MEST, MET, MFAP3L, MGP, MRPL22, MRPS15, MRS2,
MT1E, MXRA7, MXRA8, NAP1L3, NARF, NCF4, NECTIN3, NFASC, NME7, NOTCH1, NUAK1, NUDT9, NXF3, OLFM4, PAPSS1, PAQR3, PCNA, PDGFC, PDP1, PDZD8, PFKL, PICALM, PIEZO2, PIGB, PLA2G4A,
PLEK2, PLK1, POLR2I, POLR3E, POU4F1, PPP2R5E, PPP3CA, PRKAR2A, PSMB3, PSMD12, PTBP2, PTGIS, PTP4A3, PTPRG, PTTG1IP, RAB40B, RAB8A, RANBP9, RCAN2, REEP5, REG1A, REG1B, REG3A, REXO2, RGS5,
RHOBTB3, RNASE1, RPAP1, RPP38, S100A11, S100A6, SCD5, SCGB2A1, SCRG1, SERINC5, SFRP4, SIRT3, SLC12A2, SLC26A2, SLC27A2, SLC35F2, SLC7A5, SLIT2, SLPI, SMC1A, SNAI2, SNCAIP, SOD1, SORD, SOX9,
SPA17, SPAG4, SPINK1, SPR, SPRY1, SSX1, ST18, ST6GALNAC2, STAM, STK38, STT3A, STXBP6, SUPV3L1, TBC1D31, TDO2, TECR, TFAP2A, THAP11, TIMP1, TLR4, TMC5, TMEFF1, TPBG, TPSAB1, TPSB2,
TRAPPC2L, TRIB2, TRIM2, TULP4, TWF2, UGT8, VAT1, VDAC1, VSIG4, WASF1, WASHC4, WDR45B, WT1, YWHAH, YWHAQ, ZHX2, ZNF586, ZW10

Down-regulated or lower (247):
ABCA1, ABCC5, ACAA1, ACKR3, ADCY9, ADGRE5, ADGRG6, AGR2, AKAP9, AKR1C2, ALCAM, ALDH2, ALDH3A1, ALPL, ANXA6, APOBEC3B, AQP3, ARHGAP29, ATF1, ATF3, ATG3, ATP2A2, BCL11A, BCL2A1, BST2,
C1R, C2CD5, CA12, CAMK2N1, CAPN6, CCL19, CCL22, CCL8, CCNF, CCNG2, CCR7, CD200, CD300A, CD302, CD36, CD46, CD52, CD69, CD9, CDK1, CEACAM5, CELF2, CEP57, CES1, CHFR,
CLCA4, CNDP2, CTSH, CXCL1, CXCL13, CXCL6, CXCL9, CYB5A, CYCS, CYFIP2, CYP4B1, DBI, DIO1, DIO2, DIPK1A, DLD, DNAJB9, DNASE1L3, DUSP2, DUSP5, ECHDC2, EDEM1, EGFL6, ENO2, ENO3,
ERGIC2, ERGIC3, FABP4, FAR2, FBL, FBP1, FBXL12, FCMR, FGG, FGR, FKBP1B, FLT3, FOSB, FOXJ3, FTH1, GCH1, GDPD5, GLDC, GNG11, HEATR1, HERC6, HILPDA, HMGB3, HMOX1, HPGD,
HSPA8, ICAM3, IDH2, IFI44L, IFIH1, IGFBP3, IKZF1, IL15, IL1RN, IL2RG, IL6ST, INSR, IRF8, ISG20, ITGB3, KDM5D, KIAA0232, KLF4, KYNU, L1CAM, LAMP3, LILRA2, LPL, LSM5, LTB,
LY6E, LY86, LYZ, MAPK1, MARCKS, MB, MCL1, ME1, MGLL, MMP10, MMP12, MMP3, MNDA, MSRB1, MUC5AC, MX1, MX2, NAGK, NAMPT, NDRG2, NEBL, NEDD9, NETO2, NID1, NOP53,
NUP210, NUSAP1, OPN3, OS9, PAX5, PBX3, PDCD4, PDE4B, PDE4DIP, PDE8B, PF4, PGD, PGK1, PIK3CD, PLAC8, PLD3, PLEK, PNKP, PPARG, PPBP, PPP1R15A, PRC1, PRKACB, PRKAR2B, PSAP,
PTN, RAPGEF2, RASA1, RBM47, RBPJ, RBPMS, RCAN1, RETREG1, RGCC, RPL10, RPN2, RRAS2, RRM2, RRP12, RRP8, S100A14, S100P, SAT1, SCD, SCGB2A2, SCP2, SELE, SELENBP1, SERPINB3, SERPINB4,
SIAH2, SIK1, SLC15A2, SLC1A1, SLC24A3, SLC25A5, SLC44A4, SLC47A1, SLC6A8, SMCO4, SNX11, SORBS2, SOSTDC1, SRPX, STC2, SUCLG2, TAF1D, TCIM, TENT5A, TFF3, TFPI2, TFRC, TGM2, THBS4, THOC2,
TM2D3, TMEM131L, TMEM176A, TMEM176B, TNC, TNFAIP2, TNFAIP3, TNIP1, TOP2A, TRIM16, UBE2C, UBL3, UCP2, UGDH, UQCRH, USP6NL, VPS51, WFDC1, WIF1, WNT5A, WWTR1, YBX3
